# CRCGN012_HEPG2_24H:N16

Organism: Homo sapiens
Source: Harmonizome dataset Carcinogenome Chemical Perturbation Carcinogenicity Signatures
Set type: small molecule perturbation
Association: gene-small molecule perturbation associations by differential expression of gene following small molecule perturbation
Measurement: gene expression by L1000 assay

aroclor 1016 4.85 um perturbation at 24 h in HEPG2 (Carcinogenome)

Increased expression (26):
- HERC6 (HECT and RLD domain containing E3 ubiquitin protein ligase family member 6)
- ST3GAL5 (ST3 beta-galactoside alpha-2,3-sialyltransferase 5)
- INPP4B (inositol polyphosphate-4-phosphatase type II B)
- CIAO3 (cytosolic iron-sulfur assembly component 3)
- BACE2 (beta-secretase 2)
- P4HTM (prolyl 4-hydroxylase, transmembrane)
- MEST (mesoderm specific transcript)
- RAB21 (RAB21, member RAS oncogene family)
- PEX11A (peroxisomal biogenesis factor 11 alpha)
- E2F2 (E2F transcription factor 2)
- PPARG (peroxisome proliferator activated receptor gamma)
- CSK (C-terminal Src kinase)
- LOC122526780 (uncharacterized LOC122526780)
- CHMP6 (charged multivesicular body protein 6)
- PRKCH (protein kinase C eta)
- JADE2 (jade family PHD finger 2)
- DYRK3 (dual specificity tyrosine phosphorylation regulated kinase 3)
- CCNF (cyclin F)
- STIMATE (STIM activating enhancer)
- DDX42 (DEAD-box helicase 42)
- NPDC1 (neural proliferation, differentiation and control 1)
- KIF20A (kinesin family member 20A)
- MX1 (MX dynamin like GTPase 1)
- IFIT1 (interferon induced protein with tetratricopeptide repeats 1)
- GNAI1 (G protein subunit alpha i1)
- MRPL46 (mitochondrial ribosomal protein L46)

Decreased expression (22):
- TLCD3A (TLC domain containing 3A)
- CCDC86 (coiled-coil domain containing 86)
- TRIB3 (tribbles pseudokinase 3)
- IARS2 (isoleucyl-tRNA synthetase 2, mitochondrial)
- CNDP2 (carnosine dipeptidase 2)
- GNAS (GNAS complex locus)
- EGF (epidermal growth factor)
- TARBP1 (tRNA guanosine 2 -O-methyltransferase TARBP1)
- EDEM1 (ER degradation enhancing alpha-mannosidase like protein 1)
- ALDH7A1 (aldehyde dehydrogenase 7 family member A1)
- CASP7 (caspase 7)
- GNA11 (G protein subunit alpha 11)
- RPS5 (ribosomal protein S5)
- USP6NL (USP6 N-terminal like)
- OXA1L (OXA1L mitochondrial inner membrane insertase)
- NR0B2 (nuclear receptor subfamily 0 group B member 2)
- LGMN (legumain)
- KIT (KIT proto-oncogene, receptor tyrosine kinase)
- SSBP2 (single stranded DNA binding protein 2)
- TATDN2 (TatD DNase domain containing 2)
- SQSTM1 (sequestosome 1)
- USP1 (ubiquitin specific peptidase 1)
